Organism: Homo sapiens
Source: Enrichr library LINCS L1000 Chem Pert
Set type: genes differentially expressed after treatment with a drug or compound
Resource: https://clue.io/

Up-regulated or higher (75):
- ABCG1 (ATP binding cassette subfamily G member 1)
- ABHD4 (abhydrolase domain containing 4, N-acyl phospholipase B)
- ACKR3 (atypical chemokine receptor 3)
- ANXA4 (annexin A4)
- CAST (calpastatin)
- CAT (catalase)
- CCNG2 (cyclin G2)
- CELF2 (CUGBP Elav-like family member 2)
- CLU (clusterin)
- COL1A1 (collagen type I alpha 1 chain)
- COL4A1 (collagen type IV alpha 1 chain)
- CREB1 (cAMP responsive element binding protein 1)
- DDAH2 (DDAH family member 2, ADMA-independent)
- DEPP1 (DEPP autophagy regulator 1)
- DNAJB2 (DnaJ heat shock protein family (Hsp40) member B2)
- DUSP1 (dual specificity phosphatase 1)
- EFNA1 (ephrin A1)
- EGFL6 (EGF like domain multiple 6)
- F13A1 (coagulation factor XIII A chain)
- FGFR4 (fibroblast growth factor receptor 4)
- FILIP1L (filamin A interacting protein 1 like)
- FOSL2 (FOS like 2, AP-1 transcription factor subunit)
- GADD45B (growth arrest and DNA damage inducible beta)
- GAS6 (growth arrest specific 6)
- GLUL (glutamate-ammonia ligase)
- HLA-A (major histocompatibility complex, class I, A)
- HLA-B (major histocompatibility complex, class I, B)
- HLA-C (major histocompatibility complex, class I, C)
- HMOX1 (heme oxygenase 1)
- IGSF3 (immunoglobulin superfamily member 3)
- IL32 (interleukin 32)
- IRF6 (interferon regulatory factor 6)
- KIFAP3 (kinesin associated protein 3)
- KRT5 (keratin 5)
- LAMA3 (laminin subunit alpha 3)
- LOX (lysyl oxidase)
- LTBP1 (latent transforming growth factor beta binding protein 1)
- MAF (MAF bZIP transcription factor)
- MAOA (monoamine oxidase A)
- MAP7 (microtubule associated protein 7)
- MOCOS (molybdenum cofactor sulfurase)
- MTSS1 (MTSS I-BAR domain containing 1)
- MYO6 (myosin VI)
- NAV2 (neuron navigator 2)
- NFIL3 (nuclear factor, interleukin 3 regulated)
- NREP (neuronal regeneration related protein)
- NUPR1 (nuclear protein 1, transcriptional regulator)
- OPTN (optineurin)
- OSR2 (odd-skipped related transciption factor 2)
- PERP (p53 apoptosis effector related to PMP22)
- PNRC1 (proline rich nuclear receptor coactivator 1)
- PPP1R3C (protein phosphatase 1 regulatory subunit 3C)
- PXDN (peroxidasin)
- RETREG1 (reticulophagy regulator 1)
- SCARB1 (scavenger receptor class B member 1)
- SCPEP1 (serine carboxypeptidase 1)
- SELENOP (selenoprotein P)
- SERPINE1 (serpin family E member 1)
- SH3BGRL (SH3 domain binding glutamate rich protein like)
- SNAI2 (snail family transcriptional repressor 2)
- SOD2 (superoxide dismutase 2)
- SOX4 (SRY-box transcription factor 4)
- SPON2 (spondin 2)
- SULF1 (sulfatase 1)
- SYBU (syntabulin)
- SYNGR3 (synaptogyrin 3)
- SYNPO (synaptopodin)
- TMEM45A (transmembrane protein 45A)
- TRAM2 (translocation associated membrane protein 2)
- TRIM29 (tripartite motif containing 29)
- TSKU (tsukushi, small leucine rich proteoglycan)
- TTC39A (tetratricopeptide repeat domain 39A)
- VAT1 (vesicle amine transport 1)
- YPEL5 (yippee like 5)
- ZHX2 (zinc fingers and homeoboxes 2)

Down-regulated or lower (87):
AGR2, ARL4C, BHLHE40, BRCA1, CCL2, CCNA2, CCNF, CDC25A, CDC6, CDK1, CEACAM1, COL13A1, CRISP3, CXCL8, DBF4, DDX10, DKK1, DSCC1, DTL, DUSP4, DUSP5, DUSP6, EIF4EBP1, ENC1, EPHA2,
ETV1, ETV5, EXO1, FOSL1, GINS2, GRWD1, HGF, HMGA2, ID1, ID2, IER3, ITGB5, KIF18B, MAD2L1, MALL, MCM10, MGP, MLPH, MTHFD2, NEIL3, NPY, ORC6, PFAS, PFKFB3, PHGDH,
PHLDA1, PIH1D1, PLK1, PNP, POLE2, POLR1G, PPAT, PRKCH, PRSS3, PTPN12, RAP1GAP, RFC3, RGS2, RGS4, RPL39L, RRM2, SFRP1, SHCBP1, SLC35F2, SNRNP40, SOX9, SPC25, SPRY2, SPRY4, ST3GAL5,
STEAP1, STX1A, SUV39H1, TESC, TFPI2, TIPIN, TMEM97, TRIP13, UBE2C, UBE2S, VCAN, ZWINT

Gene list: LJP008 A549 24H-PD-0325901-10
